# Lin28 Neural stem cells Overexpression GSE77851

Organism: Mus musculus
Source: Enrichr library RNA-Seq Disease Gene and Drug Signatures from GEO
Set type: genes differentially expressed between conditions of a GEO RNA-seq study
Resource: http://www.ncbi.nlm.nih.gov/geo/

Up-regulated or higher (499):
6820431F20Rik, Abat, Abl1, Acss1, Adgrg1, Aen, Afdn, Aff4, Ago1, Ago2, Agrn, Ahctf1, Aif1l, Akt1, Aldoa, Amotl2, Anapc1, Ankrd17, Anp32e, Apcdd1, Appbp2, Arf1, Arhgap11a, Arhgap35, Arhgap5,
Arid1a, Arl4a, Arl5b, Arl6ip1, Armcx4, Arrdc3, Arvcf, Aspm, Atf7ip, Atp5f1a, Atp5f1b, Atxn7l3b, AW549877, Bach1, Bag6, Baz1b, Baz2a, Bcat1, Bcl7a, Bpnt2, Bptf, Brd4, Bsg, Btg2, Bub1b,
Cald1, Carhsp1, Cbx5, Ccna2, Ccnb1, Ccnf, Ccng1, Ccnt1, Ccser2, Cct4, Cct8, Cdc20, Cdc25b, Cdc34, Cdc42se2, Cdk4, Cdkn1a, Cdkn1b, Cdkn1c, Celf1, Celf2, Cemip2, Cenpf, Chd2, Chd4,
Chd7, Ckap5, Clcn5, Cnot1, Cpd, Cpsf6, Csde1, Csnk1a1, Csnk1d, Csnk1e, Ctnnd1, Cwc22, Nopchap1, Dcp2, Ddb1, Ddx39b, Ddx3x, Ddx5, Ddx6, Dennd2b, Dennd5a, Dhx15, Dicer1, Dkk3, Dlg5,
Dpf2, Dtx4, Dusp16, Dync1li2, E2f6, Eda2r, Ednrb, Eef1a1, Eef1g, Eef2, Egfr, Ei24, Eif3e, Eif4a-ps4, Eif4a2, Eif4b, Eif4g1, Eif4g2, Eif4h, Eif5, Emp1, Enah, Enpp2, Epb41, Exoc4,
Ezh2, Fam168b, Fat1, Fem1b, Fem1c, Flna, Flnc, Fndc3a, Ftl1, Fubp1, Fxr1, Fxr2, Fzd7, G2e3, G3bp1, G3bp2, Galnt2, Gapdh, Gatad2b, Gm10052, Kpna2rt, Rps18-ps6, Atp6-ps, Gm13394, Gm15500,
GM20388, Gm21092, Gm5641, Gm7336, Gnai2, Gnai3, Golga7, Gpbp1, Gpc1, Gpm6a, Grb10, Gsk3b, Gtf3c2, H2ax, H2az1, H3f3b, Hcfc1, Hdac2, Hdgf, Hdlbp, Hif3a, Hjurp, Hmga2, Hmgb1, Hmgb2,
Hmgb3, Hmgn1, Hnrnpa1, Hnrnpa2b1, Hnrnpa3, Hnrnpab, Hnrnpc, Hnrnph1, Hnrnpk, Hnrnpm, Hnrnpr, Hnrnpu, Hnrnpul1, Hnrnpul2, Hsp90ab1, Hspg2, Huwe1, Iars1, Igdcc3, Igdcc4, Igf2bp1, Igf2bp2, Igfbp5, Ilf3, Impdh2,
Incenp, Inppl1, Itm2c, Jarid2, Jmjd1c, Jpt1, Jpt2, Jund, Kars1, Kat6a, Kctd10, Kctd20, Kdm5a, Kdm5c, Khdrbs1, Khsrp, Kif1b, Kif20a, Kif21a, Kif22, Klhdc8b, Klhl24, Kmt2e, Kpna4, Kpnb1,
Lars2, Lbh, Lbr, Lin28a, Lmnb1, Loxl2, Lrrn1, Map2, Map4k4, Mapk6, Mat2a, Matr3, Mcm7, Mdc1, Mex3a, Mfge8, Mga, Mib1, Midn, Mki67, Mknk2, Msi1, mt-Atp8, mt-Co1, mt-Co2,
Mtf2, Mycl, Myh10, Naa15, Nasp, Ncapd2, Ncaph2, Ncor1, Nedd4, Nes, Nfib, Nipbl, Nisch, Nono, Notch1, Npm1, Nrarp, Nras, Nsa2, Nsd1, Nsd2, Nucks1, Nucleolin, Nusap1, Nynrin,
Odc1, Oga, Ogt, Pabpc1, Pafah1b2, Pak1, Pald1, Pakap, Parp1, Pbx2, Pcbp4, Pcm1, Peg10, Peg3, Pfkfb3, Pgam1, Pgk1, Pgpep1, Pkm, Plagl1, Plagl2, Plcg1, Plk1, Pnisr, Polr2a,
Pou3f2, Pou3f4, Ppp2r1a, Ppp4r2, Prc1, Prkar2a, Prox1, Prpf8, Prrc2a, Prrc2c, Psat1, Psrc1, Ptbp1, Ptch1, Ptma, Ptp4a2, Pttg1, Pum2, Pxdn, Qars1, Rab6a, Racgap1, Rack1, Rad54l2, Ralgps2,
Ran, Ranbp2, Rangap1, Rb1, Rbbp6, Rbm39, Rbpj, Rc3h1, Rcor2, Rdx, Rere, Rev3l, Rgp1, Rgs16, Rlim, Rnd3, Rnf44, Ro60, Rpl10, Rpl11, Rpl13, Rpl13a, Rpl14, Rpl15, Rpl17,
Rpl18, Rpl18a, Rpl23, Rpl23a, Rpl24, Rpl26, Rpl27-ps3, Rpl28, Rpl3-ps1, Rpl32, Rpl35, Rpl4, Rpl6, Rpl7, Rpl7a, Rpl7l1, Rpl8, Rpl9, Rps10, Rps11, Rps12, Rps14, Rps15, Rps15a, Rps17,
Rps19, Rps2-ps13, Rps24, Rps25, Rps27, Rps27a, Rps3, Rps3a1, Rps6, Rps6-ps4, Rps8, Rps9, Rpsa, Rrm1, Rrm2, Sall1, Sash1, Sec14l1, Serbp1, Sesn2, Sesn3, Setd5, Sf1, Sf3b3, Sfpq,
Sh3pxd2b, Shmt2, Sinhcaf, Ska2, Slc12a7, Slc38a2, Smarca4, Smarcad1, Smarcc1, Smarcd1, Smc4, Smg1, Smg5, Smoc1, Snrnp200, Sox1, Sox11, Sox4, Sp1, Sparcl1, Srrm2, Srsf1, Srsf10, Srsf3, Srsf5,
Srsf7, Stip1, Stox2, Supt16, Supt6, Sympk, Tardbp, Tbl1x, Tcf12, Tcf4, Tcp1, Tead2, Tfdp2, Tgfbr1, Thrap3, Tmpo, Tnfrsf19, Tnks, Tnks2, Tnpo1, Tnpo3, Tnrc6a, Tnrc6b, Top2a, Top2b,
Tpi1, Tpx2, Trim28, Trim59, Trip12, Trp53inp1, Ttll4, Tuba1b, Tubb5, Tubb2b, Tubb4b, Txnip, Tyro3, U2af2, Uba1, Ubap2, Ubap2l, Ube2d3, Ube2i, Ube2s, Ube3a, Ubr3, Ubr5, Uhrf1, Uhrf2,
Usp22, Usp47, Utrn, Vcan, Vezf1, Wiz, Wnk1, Xpo1, Yap1, Ythdf3, Zc3h14, Zc3hav1l, Zfand5, Zfp207, Zfp334, Zfp36l1, Zfp516, Zfp664, Zfp91, Zfr, Zmat3, Zfp106, Zfp260, Zfp462

Down-regulated or lower (494):
Disp2, Tmod2, Stmn2, Fermt2, Spry2, Hsp90b1, Ptn, Glud1, Slc6a1, Ptprg, S1pr1, Tubb3, Lgals1, Twf1, Sptan1, Igfbp2, Ubc, Nrcam, Ltbp3, Scp2, Ddr1, Calr, Amfr, Calm1, Ntn1,
Hap1, Atp1b2, Actr2, Gm15459, Timp4, Clip2, Slc25a5, Atp2b4, Fkbp9, Ywhah, Dner, Rbm3, Ncan, Il6st, Efnb3, Fam120a, Gns, Serpine2, mt-Atp6, Ywhae, Hspa8, Ctnna1, Rcn2, Slc25a4, Oaz1,
Reep5, Pdia4, Skp1, Pja1, Papss1, Tmed7, Pdia3, Adam12, Celf4, Hsd17b12, Txn1, Prdx1, Camk2b, Hk1, Dhrs1, Ank2, Gpm6b, Aco2, Cst3, Itgb8, Nr2f1, Mlc1, Axl, Bex2, Ppib,
Taldo1, Slc6a9, Dpysl2, Adam9, Trib2, Cadm3, Vcp-rs, Calu, Slc4a4, Prkar1a, Sorcs1, Adgrb2, mt-Nd6, Atp1a1, Lamp1, Golim4, Cask, Cacna2d1, Trim9, Aldoc, Sema6d, Pcdhgc3, Dbx1, Bcas1, Calm3,
Spock1, Ptpra, Nrep, Col16a1, Chl1, Enpp5, Gfra1, Pfkm, Scd1, Mlf2, Purb, Lpcat1, Itpkb, Rab5c, Emc10, A2m, Tpt1, Metrn, mt-Nd2, Eno1, Gaa, Scube1, Rbp1, Crmp1, Spred1,
Timp2, Prnp, Paqr7, Kif5a, Dcx, Dnaaf9, 4833439L19Rik, Rab3c, H3f3a, Sirt2, Prex1, Tmem178b, Fyn, Eno1b, Ppp1r3c, Cav1, Mtss2, Fam171b, Hsp90aa1, Bltp2, Uchl1, Fbln2, Acsbg1, Lrrn2, F2r,
Fn1, Slc22a17, Magee1, Prom1, Syt11, Ccnd2, Srebf1, Tnfrsf21, Cdc50a, Pld1, Vcp, Gpt2, Tusc3, Maged1, Fgfr3, Mt3, Hmgcs1, Ahi1, Dusp6, Olfml3, Cd63, Nrxn2, Dbi, Reep3, Tmem176a,
Kcnj10, Olig1, Me1, Cpe, Fam181b, Agt, S100a16, Ids, Mmp15, Vegfa, Actg1, Tub, Pam, Epn2, Tmbim6, Tln1, Arhgef4, Gnas, Sez6, Bmp1, Mt1, Mest, AW551984, Reep1, Vxn,
Col4a1, Lamc1, Apoe, Gm29216, Tmsb10, Spon1, Astn1, Bcan, Ncam1, Gstm1, Fstl1, Gm28661, Tmem63b, Mid1ip1, Map6, Tril, Dlg4, St8sia2, Aplp1, Cdc42, Rufy3, Clcn3, Agap2, Tm9sf3, Lrig1,
Olig2, Cyfip1, Idi1, Adam10, Cnn3, Pygb, Degs1, Prdx6, Coro2b, Mapt, Pigt, Dag1, Atp2a2, 9530068E07Rik, Ywhab, Gpr17, Gprasp1, Cs, Rgma, Selenow, Mturn, Arhgef26, Ptprz1, Rtn1, Trp53bp1,
Ctsd, Psap, Tmem47, Ide, Tspan7, Glul, Pisd, Azin1, Plpp3, Tsc22d4, Rab31, Olfm2, Map4, Cadm1, Nacc2, Slc1a3, Rpn1, Slit2, Appl2, Tubb2a, Itgb5, Rab10, Tenm3, Pcp4l1, Scamp5,
Slc1a2, Etv5, Fgfbp3, Gabrb3, Dclk1, Cadm4, Agpat3, Fth1, Zcchc12, Xylt1, Dstn, Plekhb1, Wdr13, Ccnd1, Myo18a, Pla2g7, Ncoa4, Sorcs2, Cyb5r3, Gpi1, Islr2, Dnajc10, Macf1, Btbd17, Ptpro,
Rhoa, Rac1, Mdh2, Canx, Vldlr, Cdh4, Abi2, Abhd4, Scg3, Tpt1-ps3, Prkaca, Tmem229a, Ezr, mt-Nd5, Slc6a6, Map1b, Nlgn3, Nsmf, Nebl, Ece1, Slc7a5, Add2, Cspg5, Id3, Eif4g3,
mt-Cytb, Tenm4, Vat1l, Vamp2, Scrn1, Ca8, Col11a1, Mgat5, Igfbp3, Gnao1, Selenot, Gap43, Npepps, Mrfap1, Pnma8b, Pfn2, Foxj1, Tmsb4x, Laptm4a, Phyhipl, Slc6a11, Stmn1, Cdh13, Pebp1, Sfxn5,
Egr1, Erc1, Mbp, Nsg2, Atp1a2, Klf3, Rap1gds1, Ddah1, Snrpn, Msmo1, Fabp7, Pcdhgc5, Csdc2, Tmem176b, Msi2, Dock7, Cyp51, Gng12, Actb, Nnat, Ephx1, Zhx1, Lrrc58, Ckb, Selenop,
Itfg1, Sulf1, Grm5, Spry4, Sdc3, Fads2, Abcd3, Adora1, mt-Nd1, Epdr1, Cacng7, Mtpn, Ermp1, Rhoq, Col4a5, Gabbr2, Tuba1a, Abca1, mt-Nd3, Cyb5b, Mt2, Cd81, Sulf2, Chst2, F3,
Hspa5, Atp6v0e2, mt-Nd4, Rab7, Fmnl2, Scd2, Elovl5, Itgb1, Add3, Gatm, Nfix, Capns1, Gnaq, Slc15a2, Idh1, Ccdc3, Fads1, Cd9, Slc3a2, App, Pea15a, Pbxip1, Gria1, Olfm1, Itgav,
Hmgcr, Cntn1, Pkia, Aldh1l1, Mmd2, Asrgl1, Eid1, Pafah1b1, Trp53i11, Golm2, Stt3b, Megf11, Id2, Aqp4, Ndn, Kif5b, Ndfip1, Dnajc3, Plat, Slc44a1, Sec61a1, Pitpna, Spry1, Slc39a1, Plp1,
Dpysl3, Mllt11, Hip1, Ahcyl1, Cfl1, Clu, Gprc5b, Cldnd1, Sema6a, Gabbr1, Wdr1, Ywhag, Vim, Ppia, Adgrl1, Specc1, Lrp8, Adgrb3, Rfx4, Fasn, Slc25a18, mt-Co3, Sparc, Fzd1, Lxn,
Gnb2, Acox1, Ttyh3, Jam2, Dgkz, Anxa6, Ttyh1, Prepl, Pcdhga8, Negr1, Igfbp4, Clstn1, Rsrp1, Gfap, Ntrk2, Fgfr1, Cplx2, Acta2, Wdr6

Study: GSE77851
